Organism: Homo sapiens
Source: Enrichr library LINCS L1000 Chem Pert
Set type: genes differentially expressed after treatment with a drug or compound
Resource: https://clue.io/

Up-regulated or higher (37):
- ADGRG1 (adhesion G protein-coupled receptor G1)
- BNIP3 (BCL2 interacting protein 3)
- CDC16 (cell division cycle 16)
- DTNA (dystrobrevin alpha)
- EDEM1 (ER degradation enhancing alpha-mannosidase like protein 1)
- FAM234B (family with sequence similarity 234 member B)
- FERMT2 (FERM domain containing kindlin 2)
- GATA2 (GATA binding protein 2)
- GPLD1 (glycosylphosphatidylinositol specific phospholipase D1)
- HAVCR1 (hepatitis A virus cellular receptor 1)
- ID4 (inhibitor of DNA binding 4)
- IGHM (immunoglobulin heavy constant mu)
- ITGA2B (integrin subunit alpha 2b)
- JPT2 (Jupiter microtubule associated homolog 2)
- KCNQ2 (potassium voltage-gated channel subfamily Q member 2)
- KDM4A (lysine demethylase 4A)
- KLF9 (KLF transcription factor 9)
- KLHL26 (kelch like family member 26)
- LAMP2 (lysosome associated membrane protein 2)
- LOC100507009
- LOX (lysyl oxidase)
- NUDT21 (nudix hydrolase 21)
- PATJ (PATJ crumbs cell polarity complex component)
- PLEKHH3 (pleckstrin homology, MyTH4 and FERM domain containing H3)
- POU3F2 (POU class 3 homeobox 2)
- PTPN21 (protein tyrosine phosphatase non-receptor type 21)
- RB1 (RB transcriptional corepressor 1)
- SCYL3 (SCY1 like pseudokinase 3)
- SPDL1 (spindle apparatus coiled-coil protein 1)
- TBC1D1 (TBC1 domain family member 1)
- TES (testin LIM domain protein)
- TJAP1 (tight junction associated protein 1)
- UBR7 (ubiquitin protein ligase E3 component n-recognin 7)
- WASF3 (WASP family member 3)
- WDR7 (WD repeat domain 7)
- WFDC8 (WAP four-disulfide core domain 8)
- ZKSCAN5 (zinc finger with KRAB and SCAN domains 5)

Down-regulated or lower (32):
- BAX (BCL2 associated X, apoptosis regulator)
- H4C4 (H4 clustered histone 4)
- RETREG2 (reticulophagy regulator family member 2)
- TBC1D31 (TBC1 domain family member 31)
- CIB2 (calcium and integrin binding family member 2)
- CALM1 (calmodulin 1)
- HESX1 (HESX homeobox 1)
- GNAQ (G protein subunit alpha q)
- CREB1 (cAMP responsive element binding protein 1)
- HCG4 (HLA complex group 4)
- ASGR2 (asialoglycoprotein receptor 2)
- DOK4 (docking protein 4)
- DLK2 (delta like non-canonical Notch ligand 2)
- CRYGC (crystallin gamma C)
- RASGRF1 (Ras protein specific guanine nucleotide releasing factor 1)
- CD55 (CD55 molecule (Cromer blood group))
- YJU2 (YJU2 splicing factor homolog)
- CPS1-IT1 (CPS1 intronic transcript 1)
- CASKIN2 (CASK interacting protein 2)
- ARRB2 (arrestin beta 2)
- CCDC33 (coiled-coil domain containing 33)
- CPS1 (carbamoyl-phosphate synthase 1)
- CD7 (CD7 molecule)
- DEPDC5 (DEP domain containing 5, GATOR1 subcomplex subunit)
- SBSPON (somatomedin B and thrombospondin type 1 domain containing)
- AMZ2 (archaelysin family metallopeptidase 2)
- DNAJC4 (DnaJ heat shock protein family (Hsp40) member C4)
- IGFBP1 (insulin like growth factor binding protein 1)
- DYRK1B (dual specificity tyrosine phosphorylation regulated kinase 1B)
- DDX19A (DEAD-box helicase 19A)
- ZNF862 (zinc finger protein 862)
- AKR1C1 (aldo-keto reductase family 1 member C1)

Gene list: CPC017 ASC 24H-arachidonamide-10.0
